# amiprilose-3339

Organism: Homo sapiens
Source: Harmonizome dataset CMAP Signatures of Differentially Expressed Genes for Small Molecules
Set type: small molecule perturbation
Association: gene-small molecule associations by differential expression of gene following small molecule perturbation
Measurement: gene expression by microarray

Increased expression (98):
- ADGRE1 (adhesion G protein-coupled receptor E1)
- ADORA1 (adenosine A1 receptor)
- ALDOB (aldolase, fructose-bisphosphate B)
- ARHGEF6 (Rac/Cdc42 guanine nucleotide exchange factor 6)
- ASAP3 (ArfGAP with SH3 domain, ankyrin repeat and PH domain 3)
- B3GNT4 (UDP-GlcNAc:betaGal beta-1,3-N-acetylglucosaminyltransferase 4)
- BCAM (basal cell adhesion molecule (Lutheran blood group))
- BIRC7 (baculoviral IAP repeat containing 7)
- BTF3P11 (basic transcription factor 3 pseudogene 11)
- C1orf54 (chromosome 1 open reading frame 54)
- CACNA1I (calcium voltage-gated channel subunit alpha1 I)
- CCDC88A (coiled-coil and HOOK domain protein 88A)
- CD1E (CD1e molecule)
- CD22 (CD22 molecule)
- CD7 (CD7 molecule)
- CDH6 (cadherin 6)
- CES3 (carboxylesterase 3)
- CFAP410 (cilia and flagella associated protein 410)
- CFLAR (CASP8 and FADD like apoptosis regulator)
- CHRNB2 (cholinergic receptor nicotinic beta 2 subunit)
- CLIC5 (CLIC family member 5)
- CTSZ (cathepsin Z)
- CYP2C9 (cytochrome P450 family 2 subfamily C member 9)
- CYP3A5 (cytochrome P450 family 3 subfamily A member 5)
- DEF6 (DEF6 guanine nucleotide exchange factor)
- EHD1 (EH domain containing 1)
- EPHB1 (EPH receptor B1)
- FABP7 (fatty acid binding protein 7)
- FGF2 (fibroblast growth factor 2)
- FGFBP1 (fibroblast growth factor binding protein 1)
- FHL1 (four and a half LIM domains 1)
- FZR1 (fizzy and cell division cycle 20 related 1)
- GASK1B (golgi associated kinase 1B)
- GGA3 (golgi associated, gamma adaptin ear containing, ARF binding protein 3)
- GLDC (glycine decarboxylase)
- GPR37 (G protein-coupled receptor 37)
- HABP2 (hyaluronan binding protein 2)
- HAND1 (heart and neural crest derivatives expressed 1)
- HAVCR1 (hepatitis A virus cellular receptor 1)
- HMOX1 (heme oxygenase 1)
- IQCC (IQ motif containing C)
- ITGA3 (integrin subunit alpha 3)
- ITPR3 (inositol 1,4,5-trisphosphate receptor type 3)
- KCNA5 (potassium voltage-gated channel subfamily A member 5)
- KIF24 (kinesin family member 24)
- KRT1 (keratin 1)
- L3MBTL1 (L3MBTL histone methyl-lysine binding protein 1)
- LDHC (lactate dehydrogenase C)
- LILRB3 (leukocyte immunoglobulin like receptor B3)
- MARK2 (microtubule affinity regulating kinase 2)
- MEAK7 (MTOR associated protein MEAK7)
- MVB12B (multivesicular body subunit 12B)
- NDUFAF5 (NADH:ubiquinone oxidoreductase complex assembly factor 5)
- NEUROD4 (neuronal differentiation 4)
- NKX2-5 (NK2 homeobox 5)
- NPR1 (natriuretic peptide receptor 1)
- NPR2 (natriuretic peptide receptor 2)
- NTF3 (neurotrophin 3)
- OMD (osteomodulin)
- OR2B6 (olfactory receptor family 2 subfamily B member 6)
- OSMR (oncostatin M receptor)
- PARD6B (par-6 family cell polarity regulator beta)
- PDE6B (phosphodiesterase 6B)
- PDE6C (phosphodiesterase 6C)
- POM121L2 (POM121 transmembrane nucleoporin like 2)
- POMT2 (protein O-mannosyltransferase 2)
- PRKCA (protein kinase C alpha)
- PRKCE (protein kinase C epsilon)
- RAD52 (RAD52 DNA repair protein)
- RASA3 (RAS p21 protein activator 3)
- RBFOX1 (RNA binding fox-1 homolog 1)
- RERE (arginine-glutamic acid dipeptide repeats)
- RGS10 (regulator of G protein signaling 10)
- RND1 (Rho family GTPase 1)
- SAMD4A (sterile alpha motif domain containing 4A)
- SARM1 (sterile alpha and TIR motif containing 1)
- SCAND2P (SCAN domain containing 2 pseudogene)
- SEC24D (SEC24 homolog D, COPII component)
- SGCB (sarcoglycan beta)
- SLC1A4 (solute carrier family 1 member 4)
- SLC1A7 (solute carrier family 1 member 7)
- SLC2A9 (solute carrier family 2 member 9)
- SPRED2 (sprouty related EVH1 domain containing 2)
- SUGP1 (SURP and G-patch domain containing 1)
- SYDE1 (synapse defective Rho GTPase activating protein 1)
- SYT11 (synaptotagmin 11)
- TCF20 (transcription factor 20)
- TGM2 (transglutaminase 2)
- TNFRSF11B (TNF receptor superfamily member 11b)
- TP63 (tumor protein p63)
- TPSG1 (tryptase gamma 1)
- TRIM68 (tripartite motif containing 68)
- TSC22D2 (TSC22 domain family member 2)
- TSKS (testis specific serine kinase substrate)
- WDFY3 (WD repeat and FYVE domain containing 3)
- WDTC1 (WD and tetratricopeptide repeats 1)
- XPNPEP2 (X-prolyl aminopeptidase 2)
- ZNF117 (zinc finger protein 117)

Decreased expression (100):
- IQSEC2 (IQ motif and Sec7 domain ArfGEF 2)
- POPDC3 (popeye domain cAMP effector 3)
- TET3 (tet methylcytosine dioxygenase 3)
- MORC4 (MORC family CW-type zinc finger 4)
- CD82 (CD82 molecule)
- DSCAM (DS cell adhesion molecule)
- VIPR1 (vasoactive intestinal peptide receptor 1)
- MYOZ3 (myozenin 3)
- GNG13 (G protein subunit gamma 13)
- PIM2 (Pim-2 proto-oncogene, serine/threonine kinase)
- FBXO31 (F-box protein 31)
- CCNK (cyclin K)
- MMP15 (matrix metallopeptidase 15)
- ELOVL4 (ELOVL fatty acid elongase 4)
- CEP97 (centrosomal protein 97)
- N4BP3 (NEDD4 binding protein 3)
- CLCN6 (Cl-/H+ antiporter 6)
- USP6NL (USP6 N-terminal like)
- DIXDC1 (DIX domain containing 1)
- DDX54 (DEAD-box helicase 54)
- ZNF205 (zinc finger protein 205)
- COPZ2 (coat protein complex I subunit zeta 2)
- TRAIP (TRAF interacting protein)
- ARID3B (AT-rich interaction domain 3B)
- ZNF250 (zinc finger protein 250)
- IL22 (interleukin 22)
- USP27X (ubiquitin specific peptidase 27 X-linked)
- CYP4F12 (cytochrome P450 family 4 subfamily F member 12)
- H2BC4 (H2B clustered histone 4)
- NPIPB3 (nuclear pore complex interacting protein family member B3)
- ZNF35 (zinc finger protein 35)
- GAB2 (GRB2 associated binding protein 2)
- CDK18 (cyclin dependent kinase 18)
- TMEM53 (transmembrane protein 53)
- ITPKB (inositol-trisphosphate 3-kinase B)
- SERPINA5 (serpin family A member 5)
- SUN2 (Sad1 and UNC84 domain containing 2)
- PRSS22 (serine protease 22)
- B3GALT4 (beta-1,3-galactosyltransferase 4)
- PLCG2 (phospholipase C gamma 2)
- NHEJ1 (non-homologous end joining factor 1)
- ORAI3 (ORAI calcium release-activated calcium modulator 3)
- LRP2 (LDL receptor related protein 2)
- GTF2F2 (general transcription factor IIF subunit 2)
- VPS11 (VPS11 core subunit of CORVET and HOPS complexes)
- WDR25 (WD repeat domain 25)
- PMEL (premelanosome protein)
- HOXC8 (homeobox C8)
- BFSP1 (beaded filament structural protein 1)
- HOXC10 (homeobox C10)
- BCAS1 (brain enriched myelin associated protein 1)
- UGGT2 (UDP-glucose glycoprotein glucosyltransferase 2)
- GFI1 (growth factor independent 1 transcriptional repressor)
- ZNF358 (zinc finger protein 358)
- LPXN (leupaxin)
- TAF4B (TATA-box binding protein associated factor 4b)
- VPS39 (VPS39 subunit of HOPS complex)
- NPM3 (nucleophosmin/nucleoplasmin 3)
- RELB (RELB proto-oncogene, NF-kB subunit)
- PCDHA6 (protocadherin alpha 6)
- GMPR (guanosine monophosphate reductase)
- PARD6A (par-6 family cell polarity regulator alpha)
- RNF126P1 (ring finger protein 126 pseudogene 1)
- YIF1B (Yip1 interacting factor homolog B, membrane trafficking protein)
- GCNT1 (glucosaminyl (N-acetyl) transferase 1)
- TMA16 (translation machinery associated 16 homolog)
- TUBA3C (tubulin alpha 3c)
- MINDY1 (MINDY lysine 48 deubiquitinase 1)
- DNMT3A (DNA methyltransferase 3 alpha)
- LRRC8E (leucine rich repeat containing 8 VRAC subunit E)
- MAP4K2 (mitogen-activated protein kinase kinase kinase kinase 2)
- OTUD3 (OTU deubiquitinase 3)
- CCDC85C (coiled-coil domain containing 85C)
- LIME1 (Lck interacting transmembrane adaptor 1)
- SLC35C1 (solute carrier family 35 member C1)
- ZNF324 (zinc finger protein 324)
- UBQLN4 (ubiquilin 4)
- PRPH (peripherin)
- ZNF747 (zinc finger protein 747)
- SPACA9 (sperm acrosome associated 9)
- MTERF4 (mitochondrial transcription termination factor 4)
- ERN2 (endoplasmic reticulum to nucleus signaling 2)
- SPIDR (scaffold protein involved in DNA repair)
- OR12D2 (olfactory receptor family 12 subfamily D member 2)
- TLR5 (toll like receptor 5)
- THRB (thyroid hormone receptor beta)
- STON1 (stonin 1)
- PLD3 (phospholipase D family member 3)
- AXIN1 (axin 1)
- NRSN2 (neurensin 2)
- CCP110 (centriolar coiled-coil protein 110)
- ZBTB6 (zinc finger and BTB domain containing 6)
- GTF3C5 (general transcription factor IIIC subunit 5)
- DUSP5 (dual specificity phosphatase 5)
- PADI1 (peptidyl arginine deiminase 1)
- SLC12A8 (solute carrier family 12 member 8)
- ETAA1 (ETAA1 activator of ATR kinase)
- CUZD1 (CUB and zona pellucida like domains 1)
- OGFRL1 (opioid growth factor receptor like 1)
- DNAJC28 (DnaJ heat shock protein family (Hsp40) member C28)
